Organism: Homo sapiens
Source: Enrichr library LINCS L1000 Chem Pert Consensus Sigs
Set type: genes differentially expressed after treatment with a drug or compound
Resource: https://maayanlab.cloud/sigcom-lincs/#/Download

Up-regulated or higher (244):
ACSL1, ADAMDEC1, ADCY7, ADH1B, ADM, ADORA2B, AK4, AKR1B10, AKR1C1, AKR1C2, AKR1C3, ALDOC, ANPEP, ANXA5, APMAP, APOB, APOBEC3B, APOD, AREG, ASPH, ATP2B1, AXL, BAG2, BAG3, BASP1,
BCL2A1, BICC1, BNIP3, C1QB, C3, C5AR1, CALML5, CAV1, CAV2, CCL19, CCL20, CCNB1, CCR7, CD86, CDC25A, CDCP1, CDKN1A, CEACAM6, CEACAM7, CES1, CHI3L2, CHORDC1, CHST7, CKS2, CLCA1,
CLDN8, CLTB, CLU, CR2, CSF2RB, CTSH, CX3CR1, CXCL1, CXCL12, CXCL8, CYP51A1, DEFB1, DEGS1, DHCR24, DHCR7, DHRS9, DKK1, DNAJA3, DNAJC6, EEF1A2, EGLN3, EGR3, EHD1, EIF1AX, EMP3,
ENO2, EPB41L4B, EPHX1, EREG, FA2H, FABP1, FADS1, FADS2, FADS3, FAM171A1, FASTKD5, FCGBP, FLVCR2, FOSL1, FTH1, FXYD5, G6PD, GCLM, GGH, GLIPR1, GLS, GOLT1B, GPRC5B, HACD1, HCLS1,
HLX, HMGCS1, HMOX1, HNMT, HSPA1A, HSPA6, HSPE1, HTATIP2, IER5, IL1R2, IL32, IL6, IL7R, INSIG1, IPO13, JCHAIN, JMJD6, JUN, KMO, KRT20, KRT7, KRT8, KYNU, LBP, LCN2,
LEFTY1, LIPG, LRP4, LRP8, LSM5, LTF, MAFB, MAL, MAMLD1, MAPK13, MARCKS, MEP1A, MFHAS1, MGLL, MLLT11, MMP1, MMP3, MS4A1, MS4A12, MS4A4A, MT1E, MT1F, MT1G, MT1H, MT1HL1,
MT1M, MT1X, MVP, NINJ1, NOP16, NQO1, NSDHL, OPN3, OSTM1, P2RY13, PCNA, PDZK1IP1, PEA15, PFKFB3, PFKP, PHLDA2, PI3, PIK3CD, PIP, PIR, PKM, PLAC8, PLIN2, PLOD2, PMP22,
PNMA1, PPIF, PPP2CB, PSTPIP2, PTGDS, PTPRO, PUF60, PYGB, RAB32, RNASE1, RND3, RUNX3, S100A10, S100A7, S100A8, S100A9, SAMSN1, SAP30, SATB2, SCD, SCML1, SEC61G, SELENOP, SELL, SEMA3C,
SERPINA1, SERPINB2, SERPINB9, SFN, SIRPA, SLC1A1, SLC20A1, SLC26A3, SLC2A6, SLC39A8, SLC43A3, SMC1A, SNRPB, SNRPE, SOAT1, SOCS1, SPTSSA, SQLE, SQSTM1, SRPX, STK10, TGFA, TGFB1, TGFBI, TIMM9,
TKT, TLR4, TMX1, TNFAIP8, TNIK, TPD52, TUBA4A, TUBB2A, TUBB6, TXN, TXNDC9, TXNRD1, TYMS, UAP1L1, UCHL1, VAMP8, YTHDF1, ZG16, ZNF589

Down-regulated or lower (245):
HLA-DPA1, ABHD2, CCDC28A, PTPN13, ERBB3, RABGAP1L, AGBL5, GBP2, FLRT3, DUSP6, PAN2, PODXL, MSMB, HSD17B11, IMPACT, ID1, SORD, COL2A1, PDLIM3, EIF2S3, CASP2, BBOF1, GSTM3, MAP7, KDM5D,
RNF10, GUCY1A1, MUC5B, MPHOSPH9, EGFL6, PPP2R5C, FCN3, AEBP1, TAF9B, HBP1, BGN, TMEM106C, COL3A1, LRBA, CREB3L2, NR2F2, PSME1, EIF1AY, ARHGEF3, LTA4H, THY1, WDR19, POSTN, ALDH6A1, RANBP9,
GLUL, SULF1, CPS1, BPGM, MPPED2, PDGFRB, AGR2, IFT122, CFI, KRT13, PSMB9, GAS1, COL1A2, TRAPPC3, PSCA, USP9Y, E2F2, C2CD5, RAC1, KLHL9, AGL, KANK2, DUSP22, EFHC1, KLHDC10,
YPEL1, THBS2, EHD3, BCAM, ZNF652, NUP85, IGFBP2, PCOLCE, BDH2, PTGIS, SELE, ATP5MC2, PBX3, SPRY1, INHBA, MECOM, SPRY4, PXMP2, PDGFRL, TMEM47, LYZ, SOBP, IFI16, FBXO21, GREB1,
ZNF264, ZNF586, IFI27, BANK1, RBBP4, HMGB1, MXRA5, ALDH7A1, GTF3A, MSLN, SH3YL1, MED21, PPP1R13B, COG7, ZNF277, SSX2IP, TOP2A, CTSK, C1QTNF3, HOPX, XYLT1, CHAC1, TIMP3, IRF1, DDX3Y,
CAMLG, LDB2, MAP9, ASPN, MGP, PMPCB, TTN, HNRNPL, CCDC92, ACTA2, DDIT3, AKR7A2, PTP4A2, SFRP4, HES1, OLFML2B, ARHGEF10, TESC, CLEC3B, LZTFL1, ABAT, SPARC, GSTK1, PRAME, TACSTD2,
ANO1, TNNT1, TCIM, COG5, HLA-DRA, ESR1, ESD, ABHD17B, COL5A2, LPP, MYL6B, FBXO3, PFDN5, IFI6, HECA, YBX3, CARHSP1, R3HDM2, USO1, IFITM2, SIAH2, LEF1, EIF4G3, IFITM3, KRT19,
RERE, RBM34, APBB2, ADD3, MMP11, NOTCH3, RPS4Y1, TCAF1, TOM1L1, SLC25A6, RGS4, MACROD1, ID3, ASNS, AUTS2, DMAC2L, ICMT, PLAT, CITED1, AKR7A3, NFATC3, TNNI2, LANCL1, ST6GALNAC5, SLC25A37,
ADGRG6, PCCB, MYO5C, GRIA2, PRKAG1, POGZ, ATP2A2, MIOS, RGCC, ATP9A, ACTG2, HOXC10, RGS5, PAPSS1, MEIS1, NPIPB3, RAB25, NOX4, F5, CAPRIN2, HEBP2, ALDH5A1, EPHA3, VWA8, SORBS2,
JMJD1C, SIRAL2, ID4, CDH11, FLT1, TPPP3, OLFML2A, HNRNPA1, HOXC6, GNAS, IFITM1, DNM1L, CD34, OGT, LRRC17, KCNE4, EPHA4, CAPRIN1, ZNF83, NOP53

Gene list: P-5091
